Organism: Rattus norvegicus
Source: Enrichr library TG GATES 2020
Set type: genes differentially expressed in rat or human cells and tissues after a compound
Resource: https://toxico.nibiohn.go.jp/english/

Genes (352):
4933427D14Rikl, Abhd14b, Acaa2, Acadsb, Acat1, Dap, Aco1, Acsf2, Acsm2, Acsm5, Adamtsl5, Adh1c, Adh4, Adh7, Adora1, Afmid, AK3L2-PS, Akr7a3, AKR7A5, Aldh1a1, Aldh1b1, Aldh1l1, Ambra1, Ampd2, Andpro,
Ankrd63, Aplp2, Apon, Asb5, Asb8, Atg12, Atp5if1, Atrn, Axin2, BCL2A1A, Bcl3, Bhlha15, Bhlhe40, Bicdl1, Bltp3a, Bmf, Borcs8, C1h19orf47, C1h6orf120, C5h1orf50, C8h11orf65, Ca2, Casq1, Casq2, Cbfa2t3,
Cbr4, Ccnd1, Cd14, Cd276, Cdc42ep3, Cdh13, Celf4, Ces1c, Ces1d, Ces1e, Chd1l, Chm, Cidea, Cited2, Cmpk2, Cnn3, Cnpl, Cnpy1, Cnrip1, Cntn3, Col1a2, Comtd1, Coro1c, COX20B, Creb5,
Crispld2, Crygd, Csrp1, Cyb5r3, Cyfip2, Cyp2j4, Cyp3a18, Dbn1, Ddah1, Ddc, Ddhd1, Decr1, Dgkk, Dnajb9, Uox, Dot1l, Dpm1, Dpt, Drgx, Dyrk2, Ech1, Echdc3, Eci1, Edem1, Ehhadh,
Eif2a, Eif4ebp1, Eloa, Enc1, Entpd5, Ephx1, Epm2aip1, Etfa, Etfdh, Fabp5, Fem1b, Fgf1, Filip1, Fkbp11, Fkbp5, Fkbp8, Flrt1, Foxa3, Foxo1, Ftcd, Gabarapl1, Galk1, Galk2, Gbp7, Gcdh,
Gclm, Ghitm, Glrx2, Glt1d1, Glyatl2, GM10698, GM11808, GM9833, Gsr, Gsta1, Gstm1, Gsta3, Gstm2, Gsta4, Gstm3, Gstm4, Gstp1, Gstt1, Gstt3, Gucd1, Hadha, Hexb, Hfe, Hibch, Hprt1, Hsd17b11, Hsd17b4,
Hsdl2, Hsp90ab1-ps23, Hyls1, Icam1, Idh2, Ifit2, Igdcc4, Igfbp4, Igfbp5, Il1rap, Il6r, Inhba, Ip6k2, Irf7, Isca1, Isyna1, Kcnh3, Kcnj15, Kcnma1, Klf9, Klhdc7a, Ldhd, LOC100909928, LOC102548586, LOC102549726,
LOC102554507, LOC501038, Lrfn5, Lrp3, Lurap1l, Macrod1, Mafk, Maged1, Mark1, Mecr, Metap1d, METTL7A1, Mga, Mgat2, Mgst2, Mid1ip1, Mkrn1, Mlec, Mlxipl, Mmd2, Mmp14, Mmut, Mpeg1, Mrps33, Mss51,
Mt2, Myo1f, Myocd, Ndnf, Nfe2l2, Nipsnap3b, Nit2, Nqo1, Nr1i3, Nucb2, Nudt4, Nupr1, Orm1, P4hb, Pabpc4, Pald1, Palmd, Papss2, Pck2, Pcp4l1, Pcyox1, Pde4b, Pdgfrb, Pdp2, Pdzrn3,
Pex11a, Pgm2l1, Pgpep1, Pgrmc1, Pik3r1, Pink1, Pkp2, Pkp4, Pla2g12a, Plaat1, Plaat3, Pmp22, Pold4, Polg2, Ppara, Prdm5, Prdx6-ps2, Prelid2, Prkag2, Proser2, Psat1, Psma7, Ptger3, Ptgfr, Ptgr1,
Ptgr3, Ptn, Rab40b, Rbm15, Rbm39, Reep6, Retreg1, RGD1311300, Rgs16, Rgs17, Rit2, Rnf149, Rnf170, Rnls, Rorb, Rpl12, Rpl18a, Rplp0, Scd, Scpep1, Sdf2l1, Sec22a, Sec61a1, Sec61b, Selenop,
Semg1, Serpina12, Serpina6, Sgk1, Sh3bp5, Siglecf, Sirt3, Slc13a5, Slc17a3, Slc22a1, Slc22a4, Slc25a12, Slc25a25, Slc27a2, Slc34a2, Slc39a4, Slc43a1, Slc48a1, Slc6a6, Slc6a9, Slco1a6, Sparc, Spink1, Srd5a1, Srp54a,
Ssc5d, Ssx2ip, Stk36, Sult1b1, Tcea3, Tdo2, Tfap2b, Tfr2, Tfrc, Thnsl2, Tk2, Tmed3, Tmem106b, Tmem140, Tmem150c, Tmem176a, Tmem176b, Tmem205, Tmem33, Tmem41a, Tnfrsf9, Tom1l2, Trim25, Trpm8, Trpv1,
Tsc22d1, Tsfm, Tspan2, Ttk, Txn1, Ubash3a, Ube2n, Ugdh, Ugp2, Ugt2a1, Ugt2b1, Ugt2b15, Ugt2b34l1, Ugt2b7, Urgcp, Usp12, Usp46, Wfdc3, Wsb1, Ypel2, Zbtb17, Zfp266, Zfp385a, Zfp518b, Zswim4

Gene set: 3d MTZ
